Organism: Homo sapiens
Source: Harmonizome dataset Tahoe Therapeutics Tahoe 100M Perturbation Atlas
Set type: drug perturbation
Association: gene-drug perturbation associations by differential expression of gene following drug perturbation
Measurement: gene expression by RNA-seq

Increased expression (100):
- TRIO (trio Rho guanine nucleotide exchange factor)
- KCNMA1 (potassium calcium-activated channel subfamily M alpha 1)
- PDE10A (phosphodiesterase 10A)
- GBE1 (1,4-alpha-glucan branching enzyme 1)
- GRIN2A (glutamate ionotropic receptor NMDA type subunit 2A)
- IGFN1 (immunoglobulin like and fibronectin type III domain containing 1)
- COL6A3 (collagen type VI alpha 3 chain)
- NDRG1 (N-myc downstream regulated 1)
- AGAP1 (ArfGAP with GTPase domain, ankyrin repeat and PH domain 1)
- CADM1 (cell adhesion molecule 1)
- NAV2 (neuron navigator 2)
- VCAN (versican)
- IQCJ-SCHIP1 (IQCJ-SCHIP1 readthrough)
- ZMIZ1 (zinc finger MIZ-type containing 1)
- IMMP2L (inner mitochondrial membrane peptidase subunit 2)
- IGFBP3 (insulin like growth factor binding protein 3)
- CDH13 (cadherin 13)
- ASPH (aspartate beta-hydroxylase)
- MYOF (myoferlin)
- MAGI2 (membrane associated guanylate kinase, WW and PDZ domain containing 2)
- FMNL2 (formin like 2)
- HDAC9 (histone deacetylase 9)
- P4HB (prolyl 4-hydroxylase subunit beta)
- SEPTIN9 (septin 9)
- HSP90B1 (heat shock protein 90 beta family member 1)
- PRELID2 (PRELI domain containing 2)
- MYH9 (myosin heavy chain 9)
- P4HA1 (prolyl 4-hydroxylase subunit alpha 1)
- VEGFA (vascular endothelial growth factor A)
- FRMPD4 (FERM and PDZ domain containing 4)
- AFF3 (ALF transcription elongation factor 3)
- MACF1 (microtubule actin crosslinking factor 1)
- UBA6 (ubiquitin like modifier activating enzyme 6)
- DLG1 (discs large MAGUK scaffold protein 1)
- ZHX2 (zinc fingers and homeoboxes 2)
- HIVEP2 (HIVEP zinc finger 2)
- HELZ (helicase with zinc finger)
- LDHA (lactate dehydrogenase A)
- MSN (moesin)
- FNIP1 (folliculin interacting protein 1)
- TANC2 (tetratricopeptide repeat, ankyrin repeat and coiled-coil containing 2)
- PFKFB4 (6-phosphofructo-2-kinase/fructose-2,6-biphosphatase 4)
- BACE2 (beta-secretase 2)
- RUNX1 (RUNX family transcription factor 1)
- SDK1 (sidekick cell adhesion molecule 1)
- STC2 (stanniocalcin 2)
- ENO1 (enolase 1)
- COL5A1 (collagen type V alpha 1 chain)
- ATXN1 (ataxin 1)
- SQSTM1 (sequestosome 1)
- TNS3 (tensin 3)
- CD109 (CD109 molecule)
- ZNF292 (zinc finger protein 292)
- DST (dystonin)
- PLOD2 (procollagen-lysine,2-oxoglutarate 5-dioxygenase 2)
- BNIP3 (BCL2 interacting protein 3)
- ESYT2 (extended synaptotagmin 2)
- PKM (pyruvate kinase M1/2)
- HILPDA (hypoxia inducible lipid droplet associated)
- RAD51B (RAD51 paralog B)
- EFNA5 (ephrin A5)
- CALR (calreticulin)
- HSP90AB1 (heat shock protein 90 alpha family class B member 1)
- MXI1 (MAX interactor 1, dimerization protein)
- MMP12 (matrix metallopeptidase 12)
- SMG1 (SMG1 nonsense mediated mRNA decay associated PI3K related kinase)
- BBX (BBX high mobility group box domain containing)
- EPB41L2 (erythrocyte membrane protein band 4.1 like 2)
- WWOX (WW domain containing oxidoreductase)
- ADM (adrenomedullin)
- RBMS3 (RNA binding motif single stranded interacting protein 3)
- TIMP2 (TIMP metallopeptidase inhibitor 2)
- APLP2 (amyloid beta precursor like protein 2)
- EGFR (epidermal growth factor receptor)
- FTH1 (ferritin heavy chain 1)
- DUSP10 (dual specificity phosphatase 10)
- ASAP1 (ArfGAP with SH3 domain, ankyrin repeat and PH domain 1)
- BNIP3L (BCL2 interacting protein 3 like)
- PPARD (peroxisome proliferator activated receptor delta)
- ARFGEF3 (ARFGEF family member 3)
- FNDC3B (fibronectin type III domain containing 3B)
- ERO1A (endoplasmic reticulum oxidoreductase 1 alpha)
- TTC3 (tetratricopeptide repeat domain 3)
- IARS1 (isoleucyl-tRNA synthetase 1)
- JARID2 (jumonji and AT-rich interaction domain containing 2)
- YEATS2 (YEATS domain containing 2)
- RND3 (Rho family GTPase 3)
- FBXO32 (F-box protein 32)
- EPHA6 (EPH receptor A6)
- PHF21A (PHD finger protein 21A)
- CEP250 (centrosomal protein 250)
- KDM2A (lysine demethylase 2A)
- GOLGA4 (golgin A4)
- FRMD4A (FERM domain containing 4A)
- TMEM132D (transmembrane protein 132D)
- MLPH (melanophilin)
- PRKCE (protein kinase C epsilon)
- SLC8A1 (solute carrier family 8 member A1)
- TNIK (TRAF2 and NCK interacting kinase)
- PSD3 (pleckstrin and Sec7 domain containing 3)

Decreased expression (100):
- NAMPT (nicotinamide phosphoribosyltransferase)
- DCBLD2 (discoidin, CUB and LCCL domain containing 2)
- VCL (vinculin)
- VIM (vimentin)
- HIF1A (hypoxia inducible factor 1 subunit alpha)
- FN1 (fibronectin 1)
- GAPDH (glyceraldehyde-3-phosphate dehydrogenase)
- PHLDB2 (pleckstrin homology like domain family B member 2)
- TMSB10 (thymosin beta 10)
- HLA-B (major histocompatibility complex, class I, B)
- MARCKS (myristoylated alanine rich protein kinase C substrate)
- BICC1 (BicC family RNA binding protein 1)
- TPT1 (tumor protein, translationally-controlled 1)
- ITGB1 (integrin subunit beta 1)
- EIF1 (eukaryotic translation initiation factor 1)
- AKAP12 (A-kinase anchoring protein 12)
- MT2A (metallothionein 2A)
- KYNU (kynureninase)
- RPL23 (ribosomal protein L23)
- OSMR (oncostatin M receptor)
- RPS24 (ribosomal protein S24)
- ABCA1 (ATP binding cassette subfamily A member 1)
- ARL6IP1 (ARL6 interacting reticulophagy regulator 1)
- KLF6 (KLF transcription factor 6)
- GNAS (GNAS complex locus)
- ELL2 (elongation factor for RNA polymerase II 2)
- TOP2A (DNA topoisomerase II alpha)
- NABP1 (nucleic acid binding protein 1)
- ACSL4 (acyl-CoA synthetase long chain family member 4)
- ATP2B1 (ATPase plasma membrane Ca2+ transporting 1)
- SLC38A2 (solute carrier family 38 member 2)
- EGR1 (early growth response 1)
- THBS1 (thrombospondin 1)
- SDC4 (syndecan 4)
- PNRC1 (proline rich nuclear receptor coactivator 1)
- PTPN12 (protein tyrosine phosphatase non-receptor type 12)
- RPL35A (ribosomal protein L35a)
- PALLD (palladin, cytoskeletal associated protein)
- GLIS3 (GLIS family zinc finger 3)
- AHNAK (AHNAK nucleoprotein)
- RPS6 (ribosomal protein S6)
- TUBB (tubulin beta class I)
- SCD (stearoyl-CoA desaturase)
- MKI67 (marker of proliferation Ki-67)
- RPL26 (ribosomal protein L26)
- RTN4 (reticulon 4)
- RPL32 (ribosomal protein L32)
- RPL19 (ribosomal protein L19)
- RPS21 (ribosomal protein S21)
- TMSB4X (thymosin beta 4 X-linked)
- RPS4X (ribosomal protein S4 X-linked)
- RPL36A (ribosomal protein L36a)
- SOD2 (superoxide dismutase 2)
- ANXA2 (annexin A2)
- RPL12 (ribosomal protein L12)
- LOC112694756 (uncharaterized LOC112694756)
- PAPPA (pappalysin 1)
- RPLP1 (ribosomal protein lateral stalk subunit P1)
- P4HA2 (prolyl 4-hydroxylase subunit alpha 2)
- NCOA7 (nuclear receptor coactivator 7)
- STAT1 (signal transducer and activator of transcription 1)
- TNNC1 (troponin C1, slow skeletal and cardiac type)
- RACK1 (receptor for activated C kinase 1)
- CENPF (centromere protein F)
- SERINC1 (serine incorporator 1)
- DIAPH3 (diaphanous related formin 3)
- ARHGAP5 (Rho GTPase activating protein 5)
- ANLN (anillin, actin binding protein)
- DENND5A (DENN domain containing 5A)
- KPNB1 (karyopherin subunit beta 1)
- TMEM41B (transmembrane protein 41B)
- UBC (ubiquitin C)
- RPL35 (ribosomal protein L35)
- FTL (ferritin light chain)
- BCAR3 (BCAR3 adaptor protein, NSP family member)
- RPL34 (ribosomal protein L34)
- RPLP0 (ribosomal protein lateral stalk subunit P0)
- SLC38A1 (solute carrier family 38 member 1)
- ARPC2 (actin related protein 2/3 complex subunit 2)
- TFPI (tissue factor pathway inhibitor)
- ZNF217 (zinc finger protein 217)
- HDAC8 (histone deacetylase 8)
- VMP1 (vacuole membrane protein 1)
- ACTG1 (actin gamma 1)
- RAD21 (RAD21 cohesin complex component)
- CALM2 (calmodulin 2)
- KLF7 (KLF transcription factor 7)
- COL1A1 (collagen type I alpha 1 chain)
- SMURF2 (SMAD specific E3 ubiquitin protein ligase 2)
- BASP1 (brain abundant membrane attached signal protein 1)
- EHBP1 (EH domain binding protein 1)
- RPL36 (ribosomal protein L36)
- STK17A (serine/threonine kinase 17a)
- IL6 (interleukin 6)
- KIF4A (kinesin family member 4A)
- COL1A2 (collagen type I alpha 2 chain)
- RPLP2 (ribosomal protein lateral stalk subunit P2)
- IFI6 (interferon alpha inducible protein 6)
- DCBLD1 (discoidin, CUB and LCCL domain containing 1)
- CAVIN1 (caveolae associated protein 1)

Gene set: Retinoic acid_SNU-423
Retinoic acid perturbation in SNU-423 cell line (Tahoe Therapeutics)
